Trimethadione-535 mg/kg in Water-Rat-Heart-1d
Rattus norvegicus, Enrichr library DrugMatrix

Set type: genes differentially expressed in rat or human cells and tissues after a compound
Resource: https://ntp.niehs.nih.gov/drugmatrix/

Up-regulated or higher (263):
Acta1, Ndufaf8, Slc6a8, Slc12a7, Cpd, Myo1b, Phldb1, Man1c1, Hadhb, Mbd3, Glod5, Acox1, Ghdc, Ivns1abp, Eif4g2, Hnrnpa1, Irf2bpl, Kmt2b, Tnf, Rcan2, Actn2, Smtn, Adra1b, Inhbe, Gfm1,
Slpi, Cd63, Fhl2, Srsf5, Prph, Ets1, Tmem82, Nploc4, Ctbp1, Macrod1, Strn4, Slc4a3, Smad5, Rrp7a, Mlycd, Xirp1, Mtus1, Ctsd, Irf9, Chkb, Sert1, Idh3g, Scn4a, Pcmtd2, Ppm1b,
Isca1, Ywhag, Tcf4, Psmd3, Sparcl1, Wipf1, Pfkm, Map1a, Cavin1, Mmp2, Dusp3, Mfn2, Alpk3, Ak3, Src, Jade1, Pgk1, Hectd1, Usp2, Ugp2, Dsp, Sparc, Sdhd, Sorbs1, Asxl1,
Dock9, Mag, Gsta2, Pcsk6, Ccnd2, Serpini2, Faap24, Tmed2, Wbp2, Got2, Nedd4, Nexn, Copa, Ubr4, Tmod1, Banf1, Arap1, Trim72, Kcna2, Obscn, Tuba1b, Adamtsl4, Popdc2, Pttg1ip, Vim,
Cops4, Dusp2, Ibsp, Tfg, Phospho1, Gnpat, Kcnt1, Atp5pb, Med25, Vdac2, Sema6d, Trak2, Notch1, Coa5, Myh9, Scn1b, Igfbp5, LOC100125365, P4hb, Aoc3, Jam2, Tmem50b, Tnnt2, Slk, Plpp3,
Capn15, Hipk1, Clic4, Rabl6, Hmga2, Ppp2r1b, Furin, Marcksl1, Vps51, Dapk1, Hspb6, Prdx2, Dek, Hspb7, Klf4, Herpud1, Cbx6, Slc25a3, Nlgn2, Npm1, Lamp1, Flna, Bag3, Cpt2, Ltbp4,
Ldhb, Hrg, Cox5a, Plat, Cd36, Rab11fip5, Tob2, Tns1, Clu, Ppp1cc, Plec, Sars1, Ldha, Kcnk3, Slc48a1, Abcc1, Klf9, Dlat, Csde1, Pecam1, Ppfibp1, Smpd1, Swi5, Akt1, Acads,
Pip5k1c, Ccdc80, Git1, Isg20l1, Mrps5, Chst10, Mylk3, Tor1aip1, Hspb8, Ucp2, Dlc1, Ehd4, Pecr, Ddx6, Ttn, Rack1, Snx33, Dusp11, Cpt1b, Tln1, Hipk2, Fkbp1a, Acsl1, Gpc1, Galnt2,
Gpx3, Baat, Coq10a, Casq2, Col6a1, Sptbn1, Mims1, Arhgap21, Col4a1, Nnt, Lamb2, Ndrg4, Csrp3, Kmt5a, Mavs, Pdk1, Map3k12, Perp, Adora3, Cav1, Med1, Npc2, Raly, Sec31a, Vegfb,
Slain2, Slc2a4, Jup, Phlda3, Acacb, Nptxr, Pklr, Mgat3, Zfp219, Bckdk, Selenop, Wnk1, Ccng1, Pabir1, Tacr1, Palm2akap2, Pitpnm1, Snx3, Kdelr1, Grn, Myo9b, Ppp1r18, Hdac7, Sh2b1, Ppp1cb,
Araf, Shank3, Pdk2, Cdv3l1, Rgs5, Tie1, Zbtb7a, Plekhb2, Il2rg, Gja1, Pln, Csrp1, Eln

Down-regulated or lower (337):
Cox7b, Ndufb8, Mrpl53, Rbis, Mrps33, Wdr18, Uqcrh, Penk, Fcf1, Rps19, Ndufb7, Lamtor2, Uqcc2, Hikeshi, Hnrnpm, Ankmy2, Sod1, Cavin3, Zfp36l1, Esd, Anxa1, Atp5mc2, Tmem65, Ndufa3, Mrps9,
Ttc1, Rbm18, Psmb4, Fabp4, Pitpnb, Ankrd13c, Fth1, Hltf, Tmem204, Emc2, Kgd4, Rpsa, Nrep, Adamts1, Rps15, Mrpl45, Mrps14, Selenow, Mrps7, Mrpl42, Tppp3, Doc2g, Ca14, Irx4, Psmc2,
Ndufb5, Ciao2b, Coq7, Cox14, Rps20, Lmod2, Cd74, Ran, Plbd1, Slc35f5, Mxd4, Uba2, Tfrc, Micos10, Mrps12, Tpm1, Washc3, Cox8b, Tnni3, Atp5f1d, Itpa, Timm10, Psma6, Mpc1, Psma5,
Habp4, Fundc1, Rps17, Tigar, Tspan3, Serbp1, Calm3, Ndufa5, Atp5mc3, Rbm8a, Tmem11, Rab5if, Mrps35, Eif5, Zfand6, Pnpt1, Fam111a, Fam162a, Rbm39, Ndufv2, Itgb1bp2, Aqp7, Tpm2, Tcp1, Ybx3,
Atp5f1a, Spink8, Eef1b2, Tnfsf12, Snrnp27, Pkig, Gtf2h5, Psma4, Etfb, Alas1, Armcx2, Gspt1, Hddc3, Acat1, Ndufs6, Pfdn1, Rrad, Cdk19, S100a16, Fmc1, Acaa2, Sf3b2, Ptgr2, Mrps25, Commd8,
Rpl21, Mrpl9, Dram2, Atp5po, Mgp, Rhoc, Polr2f, Sec11a, Ccl6, Sub1, Fads3, Dusp7, Eif2s1, Emc6, Mrps11, Bckdhb, St3gal6, Chchd3, Aldh6a1, Rpl29, Mrpl16, Snrpb, Psme2, Mrpl32, Tsen15,
Phb2, Hspb3, Timm13, Dnpep, Psmb3, Pdlim4, Rraga, Cstb, Atp1b1, Sar1b, Park7, Mrpl4, Cycs, Gbe1, Alkbh3, Cavin2, Cisd1, Arf4, Uncx, Anapc5, Tubb4b, Idi1, Pth2r, Eef1g, Rangrf,
Auh, Selenoh, Fuom, Hspa5, Hdip1, Cops9, Rtl8a, Cox7a2l, Pcbp1, Abca1, Babam2, Lgals1, Rpl32, Kank1, Eif3h, Atp5mf, Pole4, LOC690109, Casq1, Wdr83os, Grpel1, Hspe1, Rpl23, Col6a3, Mrpl41,
Wsb2, Hcfc1r1, Btbd1, Hadh, Btf3, Vdac3, Kansl2, Ndufb11, Dpagt1, G0s2, Sh3bgr, LOC312678, Slc4a1ap, Smap2, Itm2c, Churc1, Adsl, Rnf7, Psmd6, Rnf128, Acot13, Card19, Dynll1, Cdc42, Ptpn11,
Txn1, Rab11b, Rnf10, Rnasek, Cox19, Vegfa, Cmbl, Wdr1, Clpx, Mmp14, Mrps28, Hmgn1, Apoo, Mrps23, Nme2, Stmn1, Tsen34, Rps5, Luc7l2, Dnlz, Ldaf1, Sdf4, Slc25a4, Babam1, Manf,
Bola3, Bzw2, Trex1, Cops6, Rpp14, Dnaja2, S100a13, Mrpl17, Decr1, Tmem147, Arid2, Ldb3, Egln1, Tmem126a, Ssr2, Rpl35a, Ubl3, Timm8a1, Usp28, Mtx2, Tmem134, Gadd45gip1, Agl, Rpl6, Hprt1,
Rps6, Tagln, Pxmp2, Trappc2, Nap1l4, Mrps30, Pgam1, Wls, Ldhal1, Rps10, Rpl10a, Rhot1, Lsm5, Atp5f1c, Snw1, Mrpl28, Rps8, Arl8b, Rarres2, Rab29, Thap3, Acadvl, Pacc1, Atp5mc1, Use1,
Hopx, Acadm, Timm23, Rnase4, Ufl1, Ppp1r14c, Mdh2, Cryab, Mrpl30, Nudt4, Urod, Itga7, Ciao2a, Rpl39, Mcrip2, Dnajc15, Bud31, Tmem256, Cidea, Sdhb, Gnat3, Tbca, Rps3a, Mrpl21, Mrpl27,
Tagln2, Pdlim3, Rps11, Hspa8, Tomm20, Myl3, Ndufs2, Selenof, Rpl10, Rab11a, Anapc11, Rbbp7
